decitabine homo sapiens gpl96 melanoma gds3012 chdir
Homo sapiens, Enrichr library Drug Perturbations from GEO 2014

Study: GDS3012
Set type: genes differentially expressed after treatment with a drug or compound
Resource: http://www.ncbi.nlm.nih.gov/geo/

Up-regulated or higher (49):
PTMA, HSP90AB1, TUBA1C, ZNF207, HNRNPAB, TRMT5, SRSF1, PPIA, TUBA1B, MCM6, PLAT, CYCS, IRAK1, KPNB1, CANX, VIM, LMNA, RPL13A, TUBB4B, PTDSS1, HSPA8, G3BP1, PFN1, ATP5MC3, PCLAF,
NUCLEOLIN, TIMP3, HSPD1, YWHAZ, ACTB, TRIM28, SFPQ, MCM3, KRT7, PCNA, TFRC, YWHAQ, H2AZ1, RPS27A, RANBP1, HMGB1, ZWINT, PHB2, PTBP1, SRSF2, TUBB3, PLOD3, SRSF3, NQO1

Down-regulated or lower (54):
RPL35A UBB SFN CTSB RACK1 EIF3H RPL32 FHL1 G0S2 RPL23A RPL3 RPS3A HLA-C RPL39 PTTG1IP RPL13 RPL31 HEXB RPL7A SQLE TMSB10 MT1E GDF15 APLP2 SERPINE1
TMBIM6 RPL22 CCN2 ALDH1A3 NDRG1 HLA-A HMGA1 HLA-B GNAS SAT1 FDFT1 MT2A MYL12B RAC2 EIF4A2 FTL RPL24 RPL11 ACTG1 B2M IL1A SKP1 RPL38 MCL1 LAMB3
ANXA1 SHC1 RPL12 IL1B
